Set: Apalutamide_NCI-H661
Species: Homo sapiens
Database: Harmonizome dataset Tahoe Therapeutics Tahoe 100M Perturbation Atlas
Description: Apalutamide perturbation in NCI-H661 cell line (Tahoe Therapeutics)
Set type: drug perturbation
Association: gene-drug perturbation associations by differential expression of gene following drug perturbation
Measurement: gene expression by RNA-seq

Increased expression (100):
- COL5A2 (collagen type V alpha 2 chain)
- PABPC1 (poly(A) binding protein cytoplasmic 1)
- ERBB4 (erb-b2 receptor tyrosine kinase 4)
- UACA (uveal autoantigen with coiled-coil domains and ankyrin repeats)
- TSC22D2 (TSC22 domain family member 2)
- DST (dystonin)
- RERE (arginine-glutamic acid dipeptide repeats)
- CDH10 (cadherin 10)
- UBR5 (ubiquitin protein ligase E3 component n-recognin 5)
- TRIO (trio Rho guanine nucleotide exchange factor)
- GOLGA4 (golgin A4)
- CENPF (centromere protein F)
- ZEB2 (zinc finger E-box binding homeobox 2)
- CDH6 (cadherin 6)
- METAP2 (methionyl aminopeptidase 2)
- PGAP1 (post-GPI attachment to proteins inositol deacylase 1)
- SHROOM3 (shroom family member 3)
- SMC3 (structural maintenance of chromosomes 3)
- PDE4D (phosphodiesterase 4D)
- ATP5F1B (ATP synthase F1 subunit beta)
- PEG10 (paternally expressed 10)
- SMC4 (structural maintenance of chromosomes 4)
- ZNF608 (zinc finger protein 608)
- TENM3 (teneurin transmembrane protein 3)
- PARD3B (par-3 family cell polarity regulator beta)
- G2E3 (G2/M-phase specific E3 ubiquitin protein ligase)
- RBM25 (RNA binding motif protein 25)
- EVI5 (ecotropic viral integration site 5)
- MED13L (mediator complex subunit 13L)
- FAM171B (family with sequence similarity 171 member B)
- PUM2 (pumilio RNA binding family member 2)
- STAG2 (STAG2 cohesin complex component)
- BMPR2 (bone morphogenetic protein receptor type 2)
- PUM1 (pumilio RNA binding family member 1)
- NIPBL (NIPBL cohesin loading factor)
- ENAH (ENAH actin regulator)
- VAPA (VAMP associated protein A)
- SEMA3A (semaphorin 3A)
- PDGFC (platelet derived growth factor C)
- WDR43 (WD repeat domain 43)
- PRTG (protogenin)
- SREK1 (splicing regulatory glutamic acid and lysine rich protein 1)
- HSPD1 (heat shock protein family D (Hsp60) member 1)
- WNK1 (WNK lysine deficient protein kinase 1)
- USP25 (ubiquitin specific peptidase 25)
- TRPS1 (transcriptional repressor GATA binding 1)
- PPP1R12A (protein phosphatase 1 regulatory subunit 12A)
- CKAP2 (cytoskeleton associated protein 2)
- KLF7 (KLF transcription factor 7)
- KMT2E (lysine methyltransferase 2E (inactive))
- BAZ2A (bromodomain adjacent to zinc finger domain 2A)
- SYNE2 (spectrin repeat containing nuclear envelope protein 2)
- POLR2B (RNA polymerase II subunit B)
- ECT2 (epithelial cell transforming 2)
- H1-4 (H1.4 linker histone, cluster member)
- BTBD3 (BTB domain containing 3)
- MAML2 (mastermind like transcriptional coactivator 2)
- PRRC2C (proline rich coiled-coil 2C)
- PFN1 (profilin 1)
- TRA2B (transformer 2 beta homolog)
- ANXA1 (annexin A1)
- CABLES1 (Cdk5 and Abl enzyme substrate 1)
- NCKAP1 (NCK associated protein 1)
- SMCHD1 (structural maintenance of chromosomes flexible hinge domain containing 1)
- RUNX1T1 (RUNX1 partner transcriptional co-repressor 1)
- HUWE1 (HECT, UBA and WWE domain containing E3 ubiquitin protein ligase 1)
- DENND4C (DENN domain containing 4C)
- MIS18BP1 (MIS18 binding protein 1)
- CDC73 (cell division cycle 73)
- RBM33 (RNA binding motif protein 33)
- ZFAND3 (zinc finger AN1-type containing 3)
- CELF2 (CUGBP Elav-like family member 2)
- MKI67 (marker of proliferation Ki-67)
- ZC3H15 (zinc finger CCCH-type containing 15)
- HMGA2 (high mobility group AT-hook 2)
- AKAP9 (A-kinase anchoring protein 9)
- ANK2 (ankyrin 2)
- DDX27 (DEAD-box helicase 27)
- RB1CC1 (RB1 inducible coiled-coil 1)
- PRRC2B (proline rich coiled-coil 2B)
- JMJD1C (jumonji domain containing 1C)
- ITGB1 (integrin subunit beta 1)
- FAM168A (family with sequence similarity 168 member A)
- ADAM9 (ADAM metallopeptidase domain 9)
- FAM13B (family with sequence similarity 13 member B)
- PRPF8 (pre-mRNA processing factor 8)
- PPP3CA (protein phosphatase 3 catalytic subunit alpha)
- ITCH (itchy E3 ubiquitin protein ligase)
- ATF7IP (activating transcription factor 7 interacting protein)
- CITED2 (Cbp/p300 interacting transactivator with ED-rich tail 2)
- DR1 (down-regulator of transcription 1)
- NRXN1 (neurexin 1)
- EEF1A1 (eukaryotic translation elongation factor 1 alpha 1)
- SOS1 (SOS Ras/Rac guanine nucleotide exchange factor 1)
- ACIN1 (apoptotic chromatin condensation inducer 1)
- RBMS3 (RNA binding motif single stranded interacting protein 3)
- RDX (radixin)
- AHCTF1 (AT-hook containing transcription factor 1)
- BSG (basigin (Ok blood group))
- AGTPBP1 (ATP/GTP binding carboxypeptidase 1)

Decreased expression (100):
HSPA5, IMMP2L, PTMA, TMSB10, VIM, COL11A1, RPS16, RPS8, GPC3, RPS27A, UBC, COL3A1, COL1A2, ADGRV1, CTNNA3, PCLO, CALR, ARL6IP1, CTNNA2, GNAS, TMSB4X, PCDH9, TPT1, GAPDH, AHNAK,
RPLP1, RPL31, HSP90AB1, PGK1, RPL23, B2M, HMGB2, APP, KDM3A, NTM, HS3ST5, S100A10, PDIA4, ENO1, RPS12, CALU, ROBO1, LRRC4C, RFPL4B, MDK, THBS1, ACTG1, NPAS3, WSB1, FNDC3A,
CDH19, ANKRD12, NEBL, LOC112694756, APOE, ISG15, HCN1, BRMS1L, RPL35A, SNX6, RPS21, RPS13, RPS25, PPP2R3C, EAPP, RPS3, ARHGEF4, CADM2, SCD, ADGRL2, BAZ1A, TRAK1, PTGES3, RPL37, RPLP2,
ZC3HAV1, NPM1, ATXN1, DDX3X, SIPA1L3, RPL11, UBE2B, TPM4, RPL26, SPAG9, MYL6, RPL36A, RAB7A, HMCN1, RPL34, UBE2K, EIF1, FST, RAB2A, PTP4A2, MYO10, TMEM165, RPL37A, RACK1, HECTD1
